Organism: Homo sapiens
Source: Enrichr library LINCS L1000 Chem Pert Consensus Sigs
Set type: genes differentially expressed after treatment with a drug or compound
Resource: https://maayanlab.cloud/sigcom-lincs/#/Download

Up-regulated or higher (244):
ABAT, ABCA8, ABHD10, ACTC1, ADIRF, ADK, AEBP1, ALCAM, ALDH1A3, ALDH5A1, ALOX5, ANKRD11, AP3S1, APOD, ARHGAP15, ARL4A, ARPP19, ATF5, ATOX1, ATP10B, ATP6V1D, ATP8B1, BACH2, BAHCC1, BANP,
BGN, BLNK, BTK, CALCA, CALML3, CAPN6, CASP2, CCL20, CD200, CD9, CD99, CDC45, CEACAM5, CEACAM6, CEACAM7, CELF2, CHCHD7, CHD1L, CHD7, CHRDL1, CNMD, COCH, COL14A1, COL9A2, COL9A3,
COMT, CRISPLD2, CSRP1, CSRP2, CTSK, CYFIP2, CYP1B1, CYP4B1, DBI, DCXR, DDX3Y, DERA, DHCR24, DLK1, DMXL1, DNMBP, DPEP1, DPYSL3, ECM1, EIF1AY, EIF4E2, EMP2, F12, FAM162A, FANCL,
FASN, FBXL12, FBXW12, FGA, FGB, FGF1, FGF4, FGG, FN1, FOXO1, FRZB, FXYD1, GAS2, GGCT, GNAL, GNG7, GOLGA8H, GPM6B, GPNMB, GPX2, HAS2, HERC5, HES1, HILPDA, HMG20B,
HNRNPL, HOPX, HS3ST1, HSD11B1, HSD17B11, HSD17B4, HSD17B6, ID4, IFI6, IFIT2, IFIT3, IGSF1, IKZF1, ISG15, ISG20, KCNMB1, KDM5D, KLHL2, KRT20, L1TD1, LDOC1, LGR5, LHPP, LMO3, LRP4,
MAGEA3, MAGEA6, MALL, MANBA, MATN2, MCAM, MGP, MID1, MT1G, MT1H, MT1X, MX1, MX2, MXRA7, MYH11, MZB1, NDRG1, NEBL, NPY, NRN1, NUP85, NUP93, NUTF2, OAS1, OGN,
OPHN1, OXTR, PARM1, PBX3, PCDH9, PCP4, PDE9A, PDGFRL, PEBP1, PENK, PFKP, PGAM1, PIK3IP1, PLCG2, PLP1, POLG2, POLR2I, POU4F1, PRAME, PRKCB, PRUNE2, PSD3, PTN, PTPRE, PUF60,
PWP1, RAB40B, RAMP1, RASGRP2, RCAN1, RELN, RFC5, RGS17, RHCG, RNF43, RPS4Y1, RRP8, RUBCNL, RUFY3, S100B, SC5D, SCML1, SCML2, SCN3A, SCUBE2, SECISBP2L, SERINC5, SERPINF1, SH3BGRL, SH3TC1,
SLC16A6, SLC19A2, SLC6A1, SLC75A1, SMAD3, SORBS1, SORBS3, SOX10, SP110, SPARC, SPINK5, SPOCK1, SRPX, STC1, STK26, SYT1, TAC1, TBCB, TCL1A, TCTA, TDG, TENT5A, TFF3, TGIF1, TIAM1,
TMEM131L, TMX4, TNFRSF10B, TPSB2, TSPAN8, TUBA1A, TUBB2B, UCHL1, USP18, USP6NL, USP7, USP9Y, VPREB1, VSNL1, WASHC4, WIF1, YPEL1, ZBTB20, ZNF580

Down-regulated or lower (247):
MOCOS, PCYOX1, FZD6, GHITM, LMAN1, GTF2I, SMPDL3A, MPDU1, ATP2B1, COL4A2, RGCC, BTG2, STX1A, NLRP2, DCAF10, GNA13, SST, GNS, PRKCI, F13A1, NRP1, LIMA1, PKM, F2R, FBLN1,
RXRA, SLC9D1, ARHGEF3, EXOC5, MRPS2, EDEM3, PSMC3, SLC22A4, PDIA3, ADAM12, F3, IDE, HBD, DUSP1, ID1, ACO2, EML4, VAMP8, LMO4, B4GALT1, TAF9B, MFAP5, ZFP36, CRK, RTN2,
PTP4A1, FGL2, MCL1, SLC39A9, TUBA4A, RAD23B, RASGRP1, HIPK3, MKNK1, BTBD3, PPP6C, TACSTD2, MAP7, MSLN, ALDH18A1, PLAC8, JAG1, EHF, PSTPIP2, LRP2, CXCL13, LYZ, MRPS16, STOML2, CAPN2,
UGDH, PREPL, SLC1A3, SCAMP1, DEFA4, SIK1, MAFB, FOSB, CAP2, ABLIM1, DUSP5, KPNA4, GATM, FAM3C, IL32, PFKM, BEX3, ELL2, C3, CD164, ITGB2, ARFIP2, TXNIP, MEX3D, ABCF2,
CTSC, FCN1, KRT17, SFRP1, JUNB, DLD, TRAM1, RPRD1A, DAB2, DSE, PURA, NPR3, RNF167, UBE2E3, CD14, CAPZB, PSG5, TNFSF10, TST, KLF4, TXNDC9, OGDH, GANAB, MUC16, CPVL,
CITED2, HSPD1, MOK, HECA, LGALS2, CHST1, NXN, CPD, CDH13, EVI2A, PPP2R5E, SLC38A1, FSCN1, OSBPL1A, SERPINB7, GOLGA2, DDOST, GAS6, AKR1C3, GOLM1, MARCKS, EGR3, PDGFC, HOMER3, IARS2,
ACTB, DSG3, CA2, AHSP, TM9SF3, PHACTR2, YIPF5, NHERF1, EXT1, ERF, PLXNA2, GSTA1, TGFBR2, SAMSN1, S100A8, CES2, TCEAL9, FOSL2, ACTN1, CDA, SLC30A5, ACP2, CHM, LOX, TBC1D8,
PDE2A, DLG1, HSPA5, RMND1, EIF3I, AKR1B10, OSMR, ABLIM3, CD36, EPAS1, KLK8, SLC3A1, TAGLN2, CLEC2B, TOB1, UQCC1, PAEP, C1QA, BASP1, NDFIP1, VPS28, THBS1, SCARB2, PRG2, RBM3,
BSG, SNAI2, SERP1, CST3, CLC, GOT1, TFRC, MEIS1, PSMD2, SERPINB5, ECHDC2, MMP9, ALDH1A1, VCP, SLC44A4, KLF9, TGFB1, LAPTM4B, KCTD12, MCOLN1, PRDX2, ANPEP, DNAJA3, AOC1, SLC4A4,
S100A2, RAB5IF, ADAM10, MS4A3, RAB32, MYO6, SGK1, EMX2, ADM, CDK6, COL7A1, MECOM, ITGA6, WT1, MPO, WDR7, CXCL9, SS18, SLC16A1, CALD1, PLTP, NR4A1

Gene list: Solifenacin
